# TMEM120A

Organism: Homo sapiens
Source: Harmonizome dataset LINCS L1000 CMAP CRISPR Knockout Consensus Signatures
Set type: gene perturbation
Association: gene-gene associations by differential expression of gene A following perturbation of gene B
Measurement: gene expression by L1000 assay

transmembrane protein 120A.  (NCBI Entrez Gene Database, 83862)

Increased expression (250):
XIC, SNX11, BEX1, ANXA1, SMC1A, PEG10, RGS5, KLF6, APOLD1, LAMP5, THBS4, DKK1, IL17RB, MGLL, GNAS, TGFBR2, FBN2, TUBB2B, PEG3, PHLDA1, ASAP1, CD93, ID4, CBX1, GNA13,
PDCD4, MARCKS, MEN1, F3, RASSF2, NEBL, TUBB2A, A2M, TRPS1, DYNLL1, NAV2, LYZ, LRRFIP1, DDX21, SOX9, HOXB6, SYBU, SERPINA1, ITGA6, GOLGA8H, ZNF395, INHBB, GATM, SWAP70, TESC,
TFDP1, EMP1, BCAR3, PNN, IGFBP5, SCGB2A2, HAL, ZYX, F2R, SERPINA5, SLC75A1, TM9SF3, AREG, POLR2D, RHOBTB3, ARHGAP29, SERPINB2, RGS4, ELL2, ENPP1, F2RL1, PRNP, HIP1, SFRP1, SLC2A3,
CX3CR1, SYNJ2, ANPEP, ITPKB, EFHD1, BLNK, SCAMP1, TRAK1, SRSF1, CCNA2, PPP2R2B, PCDH9, INSR, RASA4, GPR183, PLIN3, EIF1AX, KLF7, ATXN1, S100A10, AZIN1, PROM1, ALB, EXOC5, RRBP1,
TLR4, CCR7, POSTN, SEC14L1, SLC6A1, COL9A3, FAR2, SIRT3, ZNF665, ARHGEF40, PITX3, FN1, CPD, KPNB1, ALDH1A1, TXN, CNPY3, ACTN4, TGFB2, BGN, HACD2, FAM107A, DENND3, EML4, SORL1,
ABHD2, QKI, GAB2, VWF, NPIPB3, NCALD, COL5A2, CPE, IVNS1ABP, POLG2, LASP1, NPM1, AGTPBP1, SH3BP4, CTSZ, AUTS2, SELENOP, MGP, ARHGDIB, FNDC3B, PDE3B, LGALS4, PRSS3, KLK10, TENT5A,
NOTCH4, ID2, VNN1, RTN4, HEY1, RIOX2, DCBLD2, TNFRSF10B, NR1D2, NAP1L2, KPNA2, PPARGC1A, ZNF160, MCL1, EIF6, TNS3, SPATS2L, BRD2, LRRC17, CX3CL1, DMD, WLS, IL6ST, AHR, FCGBP,
TFF2, S1PR1, UTRN, MT1H, ATP1A2, TP53BP2, ACTN1, ABLIM1, CYP46A1, PDGFC, ZMAT3, PDE8B, S100A11, SLC16A2, HGF, CAPN6, PFKFB3, LAT2, RCAN1, BCL3, CYTL1, LPIN2, KCNJ8, ATP1B2, SPRY1,
PTN, ENTPD1, EPB41L3, ZNF721, AKT3, ZMIZ1, PODXL, SEPTIN8, GRB14, AOC1, TFEB, TPBG, LIPG, CTSC, ATP8B1, PLK2, HSPA5, ADGRF5, SLC12A2, DOCK10, TWIST1, NBPF10, HIPK2, LDB2, MAP3K1,
CLTB, WSB1, FRMD4B, F13A1, ACAT2, ACAA2, CAMK2N1, NOLC1, RNF128, MKNK1, PTBP3, AGPS, RCBTB2, LMAN1, TGIF1, ABAT, TSPAN5, CRYBG3, TCF7, PRR11, MT2A, BAMBI, VCL, ACKR3, SS18

Decreased expression (248):
RPS4Y1, EIF1AY, KDM5D, CD40, JCHAIN, DNAJA3, S100A9, USP7, S100A8, C1R, C1S, HPGD, CFB, C3, BST2, NUPR1, MAGEA3, ABCC4, FBLN1, LUM, TSPYL5, CLGN, DCN, GPNMB, NDN,
ACP5, SLPI, BEX3, PRAME, EEF1A2, NKX3-1, DES, IKBKE, FABP6, ALDH1A2, AQP3, CYP4B1, TGM2, DNMT3A, CHI3L1, DDX3Y, LCN2, CHEK2, MMP12, CASP10, LY6E, WTAP, TAX1BP3, TNFSF10, CCL20,
LTF, HBB, IDO1, TMEM158, TNFAIP2, LY96, TNNT1, PDZK1IP1, GPC4, SRD5A1, WNT5A, KRT13, LGALS3BP, CXCL11, ADAMDEC1, CRYM, GREM1, AMDHD2, HERC6, PFKM, TPSAB1, FIS1, GNPTAB, USP9Y, BIN1,
SLC44A4, ADH1B, CXCL6, MDK, CYP1B1, SERPINF1, ALOX5, SPON2, CXCL5, KCNS3, IFI35, CTSK, GCHFR, SERPING1, IFITM1, TCIM, ORC1, MMP7, IFI6, HSD11B1, TTTY15, ACP3, FXYD3, TNFAIP6, GSDME,
FABP4, HERC5, AKR1B1, TSPAN8, CASP8, PSPH, TRIM14, SFTPD, MCUB, IL15, SOD2, PPA2, SPAG6, CXCL13, NMU, CD27, USP18, PDLIM5, LDAF1, MMP11, PDE4A, RYR1, IFI30, MOCOS, PPL,
PYCARD, CCL5, TFPI, SCGB1A1, GAPDH, MSRB2, CFH, MMP10, OAS1, VCAM1, SDC1, IGFBP2, MALL, RAB38, IL7R, CCL8, GSAP, GAS1, WASF1, CD38, COL6A2, UQCR10, MSMB, LTBP4, ASNS,
TMSB15A, CHRDL1, LGR5, CEACAM6, AMMECR1, CCN5, GAL, SUB1, HSPA8, ISG20, THOC6, TAPBPL, RARRES2, TFAP2C, SELENBP1, NAT1, KLK3, COMMD3, METTL22, BMI1, EIF5A, TCEAL9, CDC6, CLCA2, STAP2,
SEMA3C, KDM1A, SPON1, APOBEC3G, LINC00339, FOLR1, TNNC2, FADS1, SOCS1, KLK2, PLA2G4A, APOC1, LTBP2, PLAT, KCNK3, ELOVL4, TM7SF2, STEAP1, SLAMF7, VPREB3, MYBPC2, APOL1, PUF60, ZDHHC4, GCH1,
KRT15, RAB8A, LMOD1, CADPS2, MYL11, RSAD2, DDX60, MYH2, NPY1R, GMPR, MACROH2A2, WFDC2, CEBPB, CLCA4, FOXA1, FBXO11, CTSS, NBL1, PLBD1, TCF21, GRIA2, EPPK1, RAB13, POU2AF1, SIX2,
AMIGO2, TPM2, TNNI2, HLA-DOB, TOMM22, TRAPPC3, SNAPC5, ATP2A1, CD52, COX8A, PLN, PDGFRA, ERI2, MB, AP1M2, SLC6A8, RANBP1, MFF, ABCB6, NXN, NSG1, ISL1, NDUFS7

Link: https://ncbi.nlm.nih.gov/gene/83862
